Organism: Homo sapiens
Source: Enrichr library LINCS L1000 Chem Pert
Set type: genes differentially expressed after treatment with a drug or compound
Resource: https://clue.io/

Up-regulated or higher (16):
- KLK8 (kallikrein related peptidase 8)
- CPA3 (carboxypeptidase A3)
- MDK (midkine)
- SPON1 (spondin 1)
- DDX17 (DEAD-box helicase 17)
- XIST (X inactive specific transcript)
- CYBB (cytochrome b-245 beta chain)
- TFAP2A (transcription factor AP-2 alpha)
- TXNIP (thioredoxin interacting protein)
- FBN2 (fibrillin 2)
- TRIM2 (tripartite motif containing 2)
- DLK1 (delta like non-canonical Notch ligand 1)
- ENPP2 (ectonucleotide pyrophosphatase/phosphodiesterase 2)
- KDM3A (lysine demethylase 3A)
- IL1R1 (interleukin 1 receptor type 1)
- MEIS2 (Meis homeobox 2)

Down-regulated or lower (33):
- AQP3 (aquaporin 3 (Gill blood group))
- DKK1 (dickkopf Wnt signaling pathway inhibitor 1)
- DUSP2 (dual specificity phosphatase 2)
- DUSP4 (dual specificity phosphatase 4)
- EGR1 (early growth response 1)
- EMP1 (epithelial membrane protein 1)
- EPHA2 (EPH receptor A2)
- FOSL1 (FOS like 1, AP-1 transcription factor subunit)
- FRZB (frizzled related protein)
- GNAS (GNAS complex locus)
- HES1 (hes family bHLH transcription factor 1)
- HMOX1 (heme oxygenase 1)
- ID1 (inhibitor of DNA binding 1)
- IER3 (immediate early response 3)
- IGFBP6 (insulin like growth factor binding protein 6)
- ITGA6 (integrin subunit alpha 6)
- KRT13 (keratin 13)
- KRT15 (keratin 15)
- KRT17 (keratin 17)
- KRT5 (keratin 5)
- KRT6A (keratin 6A)
- LIMCH1 (LIM and calponin homology domains 1)
- LRRFIP1 (LRR binding FLII interacting protein 1)
- MSX1 (msh homeobox 1)
- MYC (MYC proto-oncogene, bHLH transcription factor)
- NTRK2 (neurotrophic receptor tyrosine kinase 2)
- PODXL (podocalyxin like)
- S100A2 (S100 calcium binding protein A2)
- SERPINB5 (serpin family B member 5)
- SLC20A1 (solute carrier family 20 member 1)
- SOWAHC (sosondowah ankyrin repeat domain family member C)
- TACSTD2 (tumor associated calcium signal transducer 2)
- TM4SF1 (transmembrane 4 L six family member 1)

Set: LJP006 BT20 3H-AZD-7762-10
